Ets1 Atopic Dermatitis Suppressing GSE122795 1
Mus musculus, Enrichr library RNAseq Automatic GEO Signatures Mouse

Study: GSE122795
Set type: genes differentially expressed between conditions of a GEO RNA-seq study

Up-regulated or higher (250):
Usp6nl Scd2 Ccl5 Etv5 Smc4 Ctla4 Lgals3 Hmgb2 Mafg Gm10409 Eomes Ccna2 Grhl1 Zbtb32 Pou2f2 Neurl3 Ncapd2 Ampd1 Cd160 Flot1 Maf Sostdc1 Il18rap Syt11 Nckap1
P2rx7 Gm3020 Actg2 Bub1b Prkch Rnf149 Rpap3 Arhgap21 Ret Ndst1 Map4k4 Scart2 Plekhb2 Phactr2 Igkv1-135 Il1r1 Casp4 Scpep1 Racgap1 Tuba1c Ahnak Zc3h12d Sema4f Igkc Wfikkn2
Gpr83 Ptms Ccr9 Nrn1 Ube2c Nedd4 Gse1 Slc4a8 Adam8 Spred1 Arap2 Il2rb Trpm6 Egln3 Slc66a3 Hey1 Myo1f Kras Slc25a24 Hip1r Sec11c Tox2 Igkv10-94 Prmt2ip Camk2d
E2f8 Rapgef3 Ccnb2 Arhgap19 Cytip Plp2 Dusp4 Sec14l1 Lmnb1 Vdr Ar Padi4 Eea1 Ssbp3 Cdc25b Dsp Gm9821 Rap1gap2 Atxn1 Cenpf Smad3 Top2a Castor1 Trim40 E2f2
Cd7 Aspm Tpx2 Plxna3 Stx7 Cep85 Abtb3 Slamf6 Pclaf Rab11fip2 Tfrc Zfp318 Amigo2 Ptrh1 Myb Zfyve28 Nsg2 Tnfrsf9 Mprip Ms4a4b Ddr1 Srxn1 Ptpn3 Dpp4 Tpi1
Zfp839 Ttc39b Gsn Mki67 Chst10 Chd9 Matn2 Zfp821 Dcun1d4 Ikzf2 Sptan1 Sidt1 Ighg1 Il1r2 Trpm1 Kif20a Spag5 Dhrs3 S100a10 Man1c1 Tigit Ccr2 Crmp1 Il6st Ikzf3
Ets2 Ccnb1 Diaph1 Syp Rasgef1a Arnt2 Pid1 Cdc14b Gm4956 H2-Q2 Itm2a Anxa3 Dlgap5 Cit Rb1 Serpinb1a Rras2 Btla Cd86 Plekhg3 St3gal1 Pmepa1 Ybx3 Cenpe Kif11
Hspa4l GM42742 Zfpm1 Sh2d1a Rasgrp1 Prr13 Setbp1 Rora Rnf43 Grhl3 Nucb2 Sypl1 Gng2 S100a4 Ift80 Far1 Nebl Slc43a1 Samd3 Samhd1 Kcna2 Ccr6 Pdlim4 Gm3752 Fkbp5
Myo1c Atp2b4 Cip2a Cd28 Ggt1 Pdcd1 Spcs3 Vmp1 Endod1 Itgb1 Serinc5 Anxa2 Niban1 S100a6 Tspan5 Palld Zfp1002 Nrp1 Gramd4 Plxdc1 Chil5 Atf6 Syne3 Asf1b Stom
Cdc20 Il18r1 Birc5 Rrm2 Nt5e Nod1 Pou2af1 Dnah8 Trim59 Ncaph Tns1 Ildr1 Kif22 Nav2 Lgals1 Dstn Runx2 Ccnf Klrc2 Tmem65 Ttc39c Ppfibp1 Ddit4 Baiap3 Luzp1

Down-regulated or lower (250):
Gpr132, Atp1b1, Rpl9, Lbh, Acvrl1, Ecm1, Mettl9, Piezo1, Abhd8, Rnf123, H2-Q4, Sp110, Dusp7, H2-K1, Rcan3, Cdipt, Gmfg, Rps9, Rps16, Ncf4, Gpatch4, Rps24, Lypd6b, Zfp592, Map4k2,
Dgka, Trio, Rapgef4, H2-K2, Mdn1, Sh3pxd2a, Rpl8, Tespa1, Tasor2, Pglyrp2, Il16, Plekhg2, Tsc22d4, Cnga1, Eef1a1, Traf1, Rps28, Eif4a2, Rpl30, Als2cl, Ass1, Tcf20, Ptp4a3, Madd, Prdx6,
Arhgap30, Prf1, Otulinl, Rpl18a, Atp10d, Slc17a9, Micall1, Slc44a2, Rps19, Cep68, Fam169b, Rps3a1, Slc16a5, Tbc1d30, Rgs2, Nxpe3, Rps23, Rpl37a, Rasal3, Tnfaip8l2, Entrep3, Rps10, Dgkd, Psen2, Rplp0,
Tgtp1, Tpt1, Slc2a4rg-ps, Gm4332, Espn, Usp24, Frmd8, Ifngr2, Mfng, Actn1, Cd40lg, Tbxa2r, Plcg1, Tmem63a, RP24-560O24.2, Gmip, Igsf23, Mib2, Pwwp3a, Tbc1d22b, Gm7536, Rps12-ps3, Rps18, Trmt1, Tmem154,
Nbeal2, Eef2, Rps27, Tbc1d16, Slc28a2b, Zdhhc18, Arrb2, Ier5, Bcl9l, Sting1, Pdk1, Rps15, Celsr1, Rpl35a, Dop1a, Gm15280, Gm10275, Tecpr1, Zscan26, Cox7a2l, Arhgap9, Enc1, Sh2d3c, Sema4a, Rps13,
Rpl14, Fxyd5, Slc2a3, Lfng, 9930111J21Rik1, Mycbp2, Rpl19, Psme2b, Slc28a2, Pde4b, Arhgap1, Vsir, Acp5, Pxylp1, Rab11fip4, Tmem229b, Ptpn18, Gimap5, Grap, Cd52, Acvr1b, Iqsec1, Tgfb1, Cd55, Slc20a1,
Rplp2, Rpl26, Ltb, AB124611, Ikbkb, Rps6, Sh2d2a, Rps4x, Man2a2, Crim1, Rpl21, Tnfrsf1a, Gm15500, Lrch4, Gm10163, Rpl17, Rps5, Vav1, Rpl11, Tars2, Rack1, Rps17, Ppp1r18, Mink1, Btg1,
Itpr2, Neu1, Rasgrp2, Septin1, Prkd2, Galnt10, Tmc6, Rps29, Kmt2a, Rpl12, Rps15a, Stk10, Mef2d, Uba52rt, Vipr1, Rpl27a, Rassf2, Clip1, H2-Q7, Rpl18, Il1rl2, Ttyh3, Rpl23, Rps27a, 9930111J21Rik2,
Col11a2, Bltp1, Smc6, Rps20, Arhgef1, Hid1, Ldb1, Hcst, Phf1, Rpl4, Ccdc125, B4galnt1, Nfkbid, Cacnb1, Saraf, Pik3r5, Tmc8, Pvr, Rps8, Abcb9, Rpl36a, Ppm1j, Rgs11, Rpl32, Rpl10a-ps1,
Rps14, Sfmbt2, Ggt5, H2-D1, Rpl3, Rps3, Cln3, Arhgap29, Thy1, Notch1, Rpl13a, Rpsa, St8sia1, Sipa1, Rpl35rt, Fam78a, Adcy7, Gpsm3, Mepce, Hs3st3b1, Gm20605, Rps21, H2-Ob, Nckap5l, Mast3
